Lofepramine
Homo sapiens, Enrichr library LINCS L1000 Chem Pert Consensus Sigs

Set type: genes differentially expressed after treatment with a drug or compound
Resource: https://maayanlab.cloud/sigcom-lincs/#/Download

Up-regulated or higher (246):
AAMDC, ACSL1, ADAM28, ADCY2, AKR1C1, AKR1C2, AKR1C3, AKT1, ALCAM, ALDH5A1, ALOX15B, ALOX5, ANOS1, ANXA1, AP2B1, AP2M1, APOD, ASRGL1, ATP6V1C1, ATP9A, AZGP1, BAG6, BHLHE41, BTG2, CACNA1D,
CAPN2, CCDC86, CCN2, CD1E, CD27, CD36, CD46, CD52, CDC16, CDK5RAP3, CDK7, CEBPB, CELSR1, CHAC1, CHD9, CLDN3, CLGN, CLNS1A, CMTM6, CNPY2, COL10A1, COL11A1, COLEC12, CPA3, CPSF1,
CSGALNACT1, CSTB, CTBP2, CTSO, CUX2, CXCL14, CXCL5, CXCL6, CYC1, CYP24A1, DAZAP2, DBI, DDIT4, DEPTOR, DHCR7, DNAAF1, DNAJC10, DPP4, DPYSL3, DYNC1LI2, DYNC2LI1, EDEM1, EFHC1, EGR3, EIF2AK1,
ESRP1, F5, FABP4, FADS1, FADS2, FARP1, FASN, FHL1, FMO5, FOXA1, FOXG1, FXR1, FZD6, GABRP, GALNT3, GANAB, GNAS, GNPDA1, GPAA1, GPATCH2, GPC4, GPM6B, GRINA, GRP, GSAP,
GUCY1A1, HEY1, HMG20B, HMGN3, HMOX1, HOXB2, IARS2, ID4, IDI1, IFRD2, IFT57, IL1R1, INHBA, IRS1, IRS2, ITGBL1, KIF5B, KLK2, KMT5B, KRT7, LAMB3, LAMC2, LCK, LONP2, LRP2,
LTF, LUM, LXN, MAGED1, MAP1LC3B, MAP7, MED1, MLPH, MME, MNS1, MSLN, MSMB, MTDH, MYBPC1, MYH10, NCOR2, NDFIP1, NEBL, NEU1, NFKBIA, NNMT, NOTCH2NLA, NOX4, NPAS2, NQO1,
NR4A1, NTS, OSBPL10, OXTR, PAN2, PCLO, PDE4DIP, PDIA3, PDZK1, PFKP, PGR, PHYH, PIP, PMEPA1, PNN, PNRC1, POLR1C, PPM1H, PPP3CA, PRKCQ, PSMD2, PTER, PTPRN2, PUF60, PYGB,
QPCT, RAB4A, RAD23B, RAP1GAP, RNF139, ROBO1, RPIA, RPL10, RUNX1, S100P, SAT1, SCD, SCGB1A1, SCGB1D2, SCGB2A1, SCGB2A2, SCUBE2, SDCBP, SERPINA1, SERPINA3, SERPINE2, SERPINF1, SFTPA2, SFTPB, SFTPD,
SGK1, SIM2, SLC15A2, SLC1A1, SLC25A1, SLC34A2, SLC39A4, SLC44A4, SLC47A1, SMARCA1, SPAG1, SPDEF, SPON1, SQLE, ST6GAL1, STUB1, SULF1, SYBU, TCF7, TCIM, TCN1, TCTN1, TFF1, TIPARP, TLR4,
TNC, TNIK, TOB1, TP53BP1, TRAM1, TRIM2, TRPS1, TXNDC9, UCP2, UGT2B28, UQCRB, UXS1, VPS28, WDR45, WIPI1, XYLT1, YIF1A, YME1L1, ZBBX, ZBTB18, ZBTB20

Down-regulated or lower (242):
ACTB, ACTC1, ADAMDEC1, ADARB1, ADIRF, AK4, ARHGAP29, ARHGDIB, ASAP2, ATP5ME, BACE1, BCL3, BEX1, BIRC3, BLNK, BST2, BTBD3, BUB1, C1QA, CA12, CA2, CA4, CAB39, CAMK2N1, CASP2,
CBX6, CCNB2, CCND2, CCNF, CD320, CD93, CDC42, CDCA8, CDKN2C, CDKN3, CFD, CGRRF1, CLCA1, CLDND1, CLU, CNN3, CNOT4, COA1, COXFA4L2, CPOX, CRABP2, CRK, CTSG, CXCL10, CXCL12,
CXCR4, DBF4, DCK, DDT, DEFB1, DICER1, DLD, DLGAP5, DLK1, DMBT1, DMD, DNAJC6, DOCK10, EFEMP1, ELN, ENC1, ENOPH1, EPB41L4B, EPPK1, EVI2A, F2R, F2RL1, F3, FABP1, FAM216A,
FGFR3, FLNC, FOXF1, FUT8, GATM, GBP1, GCG, GLTP, GMFG, GSTM3, GTPBP8, GTSE1, HAL, HBS1L, HEG1, HERC5, HILPDA, HJURP, HK2, HNRNPL, HOPX, HSD11B2, IFI27, IFI44, IFI44L,
IFI6, IFIT1, IFIT2, IFIT3, IFITM1, IFNGR1, IGF2BP3, IGFBP3, IL1RN, INAVA, ISG15, ITGA7, JUP, KCNQ2, KCTD12, KCTD9, KIF14, KIF18B, KIF20A, KIF23, KIF2C, KIF5C, KRT10, KRT13, L1CAM,
LAMP5, LAP3, LAPTM5, LCN2, LIAS, LIMA1, LMO2, LSM5, LY6D, MAB21L2, MAMLD1, MAPKAPK5, MBOAT7, MCAM, MEIS1, METRN, MGP, MID1, MKKS, MMP12, MRPS33, MT1M, MT2A, MTUS1, MX1,
MX2, MYBL1, NCAM1, NCAPG, NDC1, NDRG1, NDUFA3, NDUFB6, NDUFS4, NRN1, NUDCD3, NUTF2, OAS2, OAS3, OASL, PBLD, PCSK6, PDZD2, PEG10, PEG3, PGAM1, PHLDA1, PI3, PLAAT4, PLK2,
PLS3, PMP22, PNMA8A, POLR2I, PPAT, PPP1R16B, PRKAR2B, PRPS2, PSAT1, PSMD10, PTGDS, PUDP, RAB9A, RAPGEF5, RARRES1, RASSF2, RBBP5, RBP1, REG1A, REG1B, REG3A, RELN, RGS2, RGS5, RPS4Y1,
RPS5, RRM2, RRS1, RSAD2, S100A7, SEC23A, SELENOW, SERPINB2, SFN, SKP2, SMAD3, SMC4, SNRNP40, SNRPD2, SPINK1, SPINK2, SPINK5, SPRED2, SST, STAB1, STAR, STC1, STK17A, STX12, SUB1,
SYT11, TCTA, THBD, TLE1, TNFSF10, TPX2, TRA2A, TRIB2, TSPAN7, TTR, TUBA4A, TYMS, UGT2B17, VSNL1, YWHAH, ZG16, ZNF165
